GSE233679 6 V 2 NICOTINAMIDE HUMAN
Homo sapiens, Enrichr library RummaGEO DrugPerturbations 2025

Study: GSE233679
Set type: genes differentially expressed after treatment with a drug or compound
Resource: https://rummageo.com/

Up-regulated or higher (1310):
A2M AADAC ABCA3 ABCC9 ABCD4 ABCG2 ABI3 ABLIM1 ABLIM3 ABTB3 ACAN ACE ACKR3 ACP5 ACSL5 ACSS1 ACVRL1 ADAM23 ADAM33 ADAMTS18 ADAMTS2 ADAMTS9 ADAMTSL1 ADAP2 ADCY4
ADGRA3 ADGRF5 ADGRG1 ADM5 ADORA2A ADRA1D ADRB2 ADSS2 AFAP1L1 AFAP1L2 AFF3 AGAP9 AGBL5 AGPAT4 AGPAT5 AGTR1 AHRR AIF1L AJAP1 AK5 AKAP8 ALDH1A1 ALDH2 ALDH7A1 ALDOC
ALPK3 AMACR ANAPC13 ANGPT2 ANGPTL2 ANK1 ANKH ANKRD13A ANKRD18B ANKRD33 ANKRD6 ANKRD9 ANO2 ANXA2R AP1S2 AP3M2 APBA1 APBA2 APLN APP APPL2 ARB2A ARG2 ARHGAP17 ARHGAP22
ARHGAP27 ARHGAP28 ARHGAP39 ARHGAP4 ARHGEF10L ARHGEF15 ARHGEF17 ARHGEF2 ARHGEF4 ARHGEF40 ARHGEF6 ARL4D ARMH4 ARRB1 ARRB2 ARSI ART5 ARVCF ASIC2 ASRGL1 ATAT1 ATP8A1 ATXN7L3 AXIN2 B3GALT1
B3GALT6 BAALC BACE2 BAHCC1 BATF3 BCAM BCAT1 BCL11B BCL2L11 BCL6B BEND6 BEX4 BID BMERB1 BMF BMX BPIFB1 BRD8 BTG1 BTG2 C12orf75 C14orf132 C1orf115 C1orf54 C1QTNF3
C1QTNF5 C1QTNF6 C20orf204 C2CD4B C3orf70 C4orf46 CA4 CA8 CAB39L CABLES2 CACFD1 CACHD1 CACNB3 CADM2 CADM4 CALB2 CALCRL CALHM2 CAMK1G CAMK2D CAMKK2 CAPN11 CAPN2 CARD8 CASP10
CASP4 CASP9 CASS4 CAV1 CAVIN2 CAVIN3 CAVIN4 CBX1 CBX2 CCDC102B CCDC112 CCDC120 CCDC149 CCDC3 CCDC34 CCDC69 CCDC71L CCDC74B CCDC77 CCDC92 CCL14 CCL23 CCM2L CCND2 CCNJL
CCNY CCRL2 CCZ1B CD163L1 CD276 CD300LG CD34 CD40 CD82 CD83 CD9 CD93 CDH13 CDH5 CDHR1 CDHR4 CDIN1 CDIP1 CDK11A CDK15 CDK19 CELA2B CENPH CERK CETN2
CETP CFAP36 CFI CFL2 CGNL1 CHAC1 CHD3 CHKA CHN1 CHRM2 CHST1 CHST15 CHST2 CHST8 CIART CIDEA CITED2 CKB CLDN5 CLDN7 CLEC14A CLEC1A CLEC1B CLEC3B CLIC6
CLIP2 CLIP3 CLSTN1 CLSTN3 CLU CMIP CMKLR1 CNKSR3 CNOT12 CNOT8 COA1 COL12A1 COL14A1 COL15A1 COL18A1 COL27A1 COL2A1 COL5A3 COL6A1 COL6A2 COL7A1 COL9A2 COLEC12 CORO2B CPA4
CPNE1 CPNE2 CPNE5 CPT1C CPXM1 CRABP2 CRACD CRACDL CRACR2B CREBL2 CRTAC1 CRYBB2 CSF2RB CSGALNACT1 CSPG4 CSRP2 CST1 CTHRC1 CTNNAL1 CTNNBIP1 CTSB CTSF CTTNBP2 CTXN1 CXCR4
CYB561 CYFIP1 CYP1A1 CYP27A1 CYP51A1 CYTL1 CYYR1 DAB2IP DACH1 DACH2 DBNDD2 DCAF5 DCC DCHS1 DDX11 DENND2B DENND3 DEPP1 DES DGKD DHCR24 DHODH DIPK1B DIPK2B DIRAS1
DIRAS3 DKK2 DKK3 DLGAP3 DLL4 DMKN DMPK DMTN DNAJB5 DNALI1 DNM1 DNPEP DOC2B DOK6 DOT1L DPF3 DRD1 DSC3 DSCAM DTNA DTWD1 DUS4L DUSP10 DUSP14 DUSP4
DUSP5 DUSP6 DYNC1I2 DYRK3 DYSF EBF4 ECI2 ECM1 EDNRA EDNRB EEIG1 EFCC1 EFHD2 EFNA1 EFNA4 EFNB3 EFS EHD2 EHD3 EIF4B ELAPOR2 ELFN1 ELFN2 ELMO1 EMCN
EMILIN2 EML1 EMP1 EMP2 ENO2 ENPP1 ENPP2 ENTPD8 EPHA4 EPHB4 EPHX4 EREG ERG ESAM ESM1 ETV1 EVA1A EXOC3L1 EXOC6 EYA4 F11R FABP4 FABP5 FADS2 FAM107A
FAM107B FAM124A FAM124B FAM131B FAM13A FAM162B FAM167B FAM171A1 FAM171A2 FAM180A FAM20C FAM241A FAM3D FAM78A FAM89A FARP1 FASN FAXDC2 FBLN1 FCHSD2 FCRLA FDFT1 FGD1 FGD5 FGF5
FGFR1 FILIP1 FITM2 FLCN FLRT3 FLT1 FLT4 FLYWCH1 FMN1 FMN2 FMNL3 FMOD FN3K FNDC11 FOLH1 FOSL1 FOXD1 FOXF1 FOXF2 FOXK2 FOXL1 FOXM1 FOXP1 FOXP2 FRAT1
FRAT2 FRMD3 FRMD4B FRMD8 FRY FSD1 FST FXYD6-FXYD2 FYN FZD1 FZD2 FZD7 G0S2 GAA GABBR1 GABRB1 GABRP GALNT18 GALNT6 GANAB GASK1B GBP2 GBX2 GCNT2 GDE1
GDF11 GDPD5 GFOD2 GFPT2 GIMAP1 GIMAP1-GIMAP5 GIMAP2 GIMAP4 GIMAP5 GIMAP6 GIMAP7 GIMAP8 GIPC2 GIPC3 GJA4 GJA5 GJD3 GLCCI1 GLIS1 GLUL GMEB2 GMFG GMNN GNA14 GNG2
GOLGA6L9 GPAT3 GPC1 GPC2 GPC6 GPIHBP1 GPM6B GPR12 GPR146 GPR161 GPR162 GPR176 GPR37 GPR62 GPRIN1 GPSM1 GPX3 GRAP GRAPL GRID2 GRTP1 GSDMC GSN GSTT2 H6PD
HAS2 HCLS1 HDAC1 HDAC5 HECW2 HEY1 HEY2 HEYL HID1 HILPDA HIP1R HLA-DRB1 HLX HMGA1 HMGB3 HMGCS1 HMOX1 HNRNPA0 HNRNPUL2 HOPX HOXA10 HOXA11 HOXA2 HOXA3 HOXA4
HOXA5 HOXA6 HOXA7 HOXA9 HOXB3 HOXB4 HOXB5 HOXB6 HOXB7 HS3ST3A1 HS3ST3B1 HSD17B14 HSD17B2 HSPA12A HSPA12B HTATSF1 HTR7 HTRA1 HTRA3 ICA1 ICAM2 ID2 IDH1 IFT122 IFT74
IGFBP2 IL33R IL3RA IL7R INA INHBA INHBB INKA1 INKA2 INPP5A INPP5D INSC INSIG1 IQSEC3 IRF2BP2 IRX2 ITGA10 ITGA3 ITGA6 ITGA7 ITGA8 ITPKB ITPR3 ITPRIPL1 JAG2
JAKMIP2 JAM2 JUP KALRN KANK3 KAZN KCNE3 KCNF1 KCNG1 KCNH8 KCNJ2 KCNJ8 KCNK2 KCNMA1 KCNN2 KCNN4 KCNS3 KCTD10 KCTD15 KDM1A KDM2B KDM6B KHDRBS2 KIAA0040 KIAA0930
KIF17 KIF21B KIF26A KIF3C KIF7 KITLG KLHL10 KLHL6 KLRG1 KRABD3 KRT80 KYAT1 LAMA4 LAMB3 LAPTM5 LAYN LCP2 LDB2 LGI2 LHX6 LIMCH1 LIN7A LLGL1 LMBR1 LMNB1
LMNB2 LMO2 LMO4 LONP1 LOXL2 LPAR1 LPCAT4 LRATD1 LRCH2 LRFN5 LRMDA LRRC1 LRRC17 LRRC20 LRRC32 LRRC45 LRRC55 LRRC70 LRRN1 LRRTM2 LSP1 LTBP1 LTBP4 LURAP1L LY6K
LY75-CD302 LYPD6 LYVE1 LZTS1 LZTS2 MAF MAGED4 MALL MAML3 MAN1C1 MAP2K3 MAP2K6 MAP3K14 MAP3K3 MAP4K2 MAP4K4 MAPK8IP1 MARCHF9 MARCKSL1 MB21D2 MCAM MCF2L MCM7 MCTP1 MEAK7
MEF2C MEIS1 MEOX2 METTL9 MEX3A MEX3B MEX3D MFGE8 MFNG MFSD2A MGAT4A MGLL MGP MID1IP1 MIEF2 MIMS2 MINDY4 MLLT3 MMP1 MMP10 MMP7 MMP8 MMRN1 MMRN2 MOCS1
MOXD1 MPP3 MPZL2 MRC1 MRGPRF MRI1 MROH1 MRPL30 MRPS27 MSANTD3 MSANTD3-TMEFF1 MSMP MTIF3 MTSS1 MTSS2 MTURN MTUS1 MUSK MVB12B MXRA5 MXRA8 MYL5 MYLIP MYLK MYO1D
MYO5C MYO9B N4BP3 NAB2 NACAD NALF1 NANOS3 NASP NATD1 NBPF10 NBPF26 NCK2 NCS1 NDN NDP NDRG1 NDRG4 NECTIN1 NEIL1 NEK3 NELFCD NELL2 NEO1 NES NETO2
NEURL1B NEXN NFATC2 NFIL3 NFYA NHSL2 NIPSNAP2 NISCH NKX6-1 NLGN1 NLGN2 NLGN4Y NLRP1 NMNAT2 NMT2 NNAT NOSTRIN NOTCH2NLR NOTCH3 NOTCH4 NOVA2 NPB NPBWR1 NPFFR2 NPR1
NPRL3 NR1D1 NR1D2 NR2F2 NR3C2 NR4A1 NRARP NRG1 NRIP3 NRK NRN1 NRROS NTNG2 NTSR1 NUAK2 NUDT10 NUDT4 NUDT4B NXN OAZ2 OCA2 OCLN OGDH OLFM2 OLFML2B
OLFML3 ORAI2 OSBP2 OSBPL1A OSBPL5 OSR1 OXCT2 PALD1 PALM PAMR1 PAQR5 PARD6G PARP1 PAX9 PBXIP1 PCCA PCDH1 PCDH12 PCDH18 PCDH7 PCDHB15 PCDHB9 PCDHGA10 PCDHGA3 PCDHGA6
PCDHGA7 PCDHGB2 PCDHGB5 PCDHGB7 PCDHGC3 PCOLCE PCSK9 PDCD4 PDE2A PDE3B PDE4B PDE5A PDE7A PDGFRB PDK3 PDPK1 PDZRN3 PECAM1 PEX5 PEX6 PFKFB3 PFKFB4 PFKM PGAP4 PGF
PGPEP1 PHC2 PHETA2 PHEX PHGDH PIANP PIAS2 PIK3C2B PIK3CG PIM3 PIMREG PITPNC1 PITPNM3 PKD1L1 PKIG PKN1 PKN3 PKNOX1 PLA2G3 PLA2G4C PLAAT1 PLAU PLAUR PLCB1 PLCB2
PLCB4 PLCD3 PLCG1 PLCG2 PLD2 PLEKHA6 PLEKHG1 PLEKHG4 PLEKHG4B PLIN2 PLPP3 PLPPR4 PLPPR5 PLVAP PLXNA4 PLXNB1 PNPLA6 POLD3 POLR1A POLRMT PON3 POPDC3 POTEI POU3F3 POU4F1
PPARD PPARG PPM1F PPP1R16B PPP1R26 PPP1R9A PPP2R5A PRC1 PRCP PRDM1 PRDM16 PRDM8 PREX1 PRKAA2 PRKAG2 PRKAR2B PRKCH PRKG1 PRND PROB1 PROX1 PRPH2 PRR16 PRR29 PRRT2
PRRX1 PRRX2 PRSS12 PRSS2 PRX PRXL2A PRXL2B PTGER2 PTGER3 PTP4A2 PTP4A3 PTPRD PTPRE PTPRN2 PTPRQ PTPRS PXDN PYGB PZP QPCT RAB11FIP3 RAB13 RAB15 RAB38 RAB3B
RALB RALGAPA2 RALGDS RAP1GAP2 RAPGEF1 RAPGEF3 RAPGEF4 RAPGEF5 RARG RASA3 RASA4 RASAL3 RASGRF2 RASGRP3 RASIP1 RASL10B RASSF2 RAVER2 RBM24 RBMX RCAN1 RCAN3 RCOR2 RDH11 RELL1
RELN REPIN1 RFLNB RFTN2 RFX3 RFX8 RGL2 RGMB RGS12 RGS3 RGS5 RGS7BP RHBDL3 RHOJ RHOQ RHOU RHPN1 RIN2 RIN3 RNASE1 RNASE3 RND1 RNF115 RNF128 RNF138
RNF144A RNF144B RNF145 RNF146 RNF152 RNF182 RNF2 ROBO2 ROBO4 RORA RPH3AL RRAGB RUNX3 RXRA S1PR1 S1PR4 SALL2 SAMD12 SAMD4B SATB1 SBK1 SBNO2 SBSN SCARA3 SCARF1
SCHIP1 SCN10A SCN5A SCNN1B SCUBE3 SDC1 SDC2 SDCBP SDHA SEH1L SELENBP1 SELENON SELENOP SEMA3A SEMA3F SEMA3G SEMA4C SEMA6A SEMA6B SEMA6C SEMA6D SEMA7A SEPTIN5 SERPINB6 SERPINB7
SETBP1 SFMBT2 SFRP1 SGCZ SGIP1 SGSH SH2B3 SH2D3C SH3BP5 SH3RF3 SH3TC1 SHANK1 SHANK3 SHC2 SHE SHISA3 SHROOM3 SHROOM4 SIGLEC15 SIPA1 SIPA1L2 SIX1 SKA3 SKAP2 SLC13A4
SLC14A1 SLC1A4 SLC22A17 SLC25A41 SLC27A1 SLC29A4 SLC38A6 SLC3A1 SLC40A1 SLC45A4 SLC4A8 SLC8A1 SLC8A3 SLC9A9 SLCO2A1 SLITRK2 SLITRK4 SLITRK5 SMAD1 SMARCE1 SMOC1 SMOX SMPDL3A SMTN SMURF2
SNAI2 SNAP25 SNCA SNCAIP SNN SNRK SNTB1 SNX10 SNX21 SNX33 SOAT2 SOCS2 SOCS3 SOD3 SORD SOX11 SOX18 SOX7 SOX9 SPAG5 SPARCL1 SPATC1L SPG21 SPNS2 SPOCD1
SPON2 SPRY2 SPTA1 SPTBN2 SQLE SREBF2 SSBP2 SSBP3 ST13 ST6GAL1 ST6GALNAC3 ST8SIA4 STAB1 STARD8 STC1 STEAP1 STEAP1B STK32B STMN1 STMN3 STX1B STX3 STX6 STYK1 SULF2
SULT1C4 SV2A SYBU SYNE3 SYNJ2 SYPL2 SYT12 SYT7 SYTL2 TACC2 TACSTD2 TAL1 TAMALIN TBC1D1 TBC1D30 TBC1D8 TBCD TBKBP1 TBX1 TBX2 TBX3 TBX4 TBX5 TBXAS1 TCF21
TCF7 TCF7L1 TDRD10 TEAD2 TEF TENT5C TESC TESK2 THEM6 THRA THSD1 THSD7A TIE1 TIMP3 TIPE1 TJP2 TLE2 TLL1 TM4SF18 TMC6 TMC7 TMCC3 TMEFF2 TMEM108 TMEM119
TMEM132B TMEM158 TMEM163 TMEM185B TMEM200C TMEM235 TMEM255B TMEM273 TMEM35A TMEM88 TMSB15B TNFAIP2 TNFAIP8 TNFRSF10D TNFRSF11A TNFRSF1B TNFRSF25 TNFRSF6B TNFSF10 TNNC1 TOMM34 TOX2 TP53I11 TP53INP2 TPD52
TPGS1 TRAF7 TRHDE TRIB1 TRIM3 TRIOBP TRNP1 TRO TRPA1 TRPC6 TSC2 TSC22D1 TSLP TSPAN11 TSPAN12 TSPAN15 TSPAN18 TSPAN7 TSPAN9 TSPOAP1 TTC29 TTLL11 TTYH3 TUB TUBG2
TULP3 TUSC3 TXNDC5 UACA UBAC1 UBD UBE2E1 UBE2E3 UBE2R2 UHRF1 ULK1 UNC45A USHBP1 USP3 UST VASH1 VASH2 VAT1L VAV3 VEGFC VSIG10 VSTM4 VWA5A VWCE VWF
WBP4 WDFY4 WDR17 WDR91 WFS1 WLS WNT16 WSCD1 WWC1 XIRP1 XKR8 XRRA1 YWHAQ ZBBX ZBED1 ZBTB46 ZCCHC18 ZDHHC7 ZER1 ZFTA ZNF146 ZNF22 ZNF286A ZNF385D ZNF395
ZNF436 ZNF467 ZNF521 ZNF695 ZNF853 ZNF875 ZNRF1 ZSCAN2 ZSWIM5 ZSWIM9

Down-regulated or lower (1347):
FER1L6, HHIPL1, VSTM2L, CCDC7, NXF3, ARHGEF18, GABRE, EGF, BPNT1, STAT1, COL5A1, TNFRSF11B, PCK1, SYT14, KLF4, GALC, SMAD2, SLC26A2, IL1RAP, STYX, CFLAR, CMKLR2, IL1B, CD200, MDFI,
LASP1, CCDC8, PWWP2A, BATF2, VSIG2, ULK4, ST18, SLC16A3, PEX2, MRTFA, TGM2, SLC16A4, LRP10, VDR, PKP2, BICC1, PADI2, GAB3, FHL2, NDFIP1, SHLD2, BEX2, DYNLT4, PITX2, TRIM56,
SUN2, IFITM1, ITGB5, EPSTI1, PLAAT3, LAMA4, ABCA8, TRANK1, TBX15, PLK3, TRIM22, DNAJB9, GPRC5B, MYH13, RRBP1, ZC3HAV1, IFIT5, CNTN1, ZNF175, AMIGO2, CEACAM19, EPHA2, UBASH3B, FILIP1L, PARP9,
ESPNL, POFUT1, DENND2D, RNF43, CCL20, CFH, PCDH10, CORO2A, B3GALNT1, TRIM38, GLMN, SSC5D, TMEM237, OGFOD1, UAP1, ADPGK, BET1, LPXN, FSTL1, SCAMP5, STAT3, RIGI, PEX19, MMGT1, ATP2C1,
FAM167A, PPP1R14A, GSPT1, MAPRE1, BCL2L13, TMED2, CGREF1, MAP1LC3B, NPIPB15, MAP4K3, CAPRIN2, LITAF, PIWIL2, BTN2A1, MEDAG, CNTNAP1, CNTN3, DIAPH3, B3GNT2, RNF133, METTL2A, SLFNL1, MYH2, C1GALT1C1, LRRFIP1,
PIEZO2, EDIL3, KRT7, SYNPO, NECAP1, ZNF334, NBPF10, NUAK1, RARRES1, SS18, SIX2, RUNX1, LEPROT, DNAJC6, ABHD3, PLOD2, LUM, SERP1, RBKS, SLC25A37, MINPP1, STK26, ZNF185, CXCL10, PAWR,
KCNS1, PLAAT4, SLC25A21, TUBAL3, EPDR1, CARD6, SHC3, SLC22A5, SLC30A4, MTMR2, IFIH1, PPP3CA, L3HYPDH, SLC35F3, ACTBL2, TFEB, GRAMD2B, DHRS3, ZNG1A, CFAP251, CPNE7, MYH1, RFTN1, MIA, TTLL12,
CCDC190, ORC3, COQ10B, FMO4, FGL2, CEBPZ, CEPT1, HSF2BP, TXNRD1, LPCAT2, PYGL, IFIT1, RASA2, AJUBA, SERPING1, GPC4, ANKRD50, LY6E, PHLDB2, SLC67A2, GALNT2, AIFM2, SEC14L3, BDNF, ADM2,
PSMB9, EDN1, PTGFRN, KCNH5, TBX20, NPPB, LTBP3, SMIM29, TMED7, TAGLN, RDH14, IGF2, COPB1, SLC20A2, HOXD4, RHBDF2, VANGL1, IL18BP, TMTC1, MCFD2, TRIM58, NR2F1, ADRA1B, GAL3ST3, PDCD1LG2,
EBI3, COL1A2, PCGF5, MRC2, TMEM87A, NGF, TSC22D3, SLC46A3, CCDC50, TRPM4, RECQL5, TGFB2, MYPN, COPS8, SLC37A1, SMKR1, UBXN2A, SUSD6, CPEB4, DNM1L, LRRC38, SQOR, CDC42SE1, TNIK, DAPK1,
RDH10, M6PR, PYROXD2, MX1, SPAG1, AREG, GATA4, HFE, SECTM1, NUBPL, PPP1R3C, ASS1, GABBR2, GGCX, EPHA3, CACNG8, UBE2L6, IFNAR2, FLII, NLRC5, IFI35, CXCL8, WNT2B, FNBP1, MINDY2,
ST3GAL5, SCFD1, PTPN20, QNG1, PHF10, MARS2, CCPG1, TIPARP, ADAMTS13, USP48, TM7SF3, WNK4, VEPH1, ARF4, TRIM25, FBLN2, ITM2A, TMEM178B, HS6ST1, RCAN2, FRMPD4, SLC15A3, RAD23B, TMEM128, ENC1,
TEX38, SEMA3C, ADGRL3, EFNB1, FOXG1, EML2, MBTPS2, SPANXN3, SEC14L2, PNMA8A, L2HGDH, CDC42EP3, ENDOD1, SYT15B, HOOK2, SIPA1L1, ZFHX4, GPR65, CNTNAP3C, PNKD, LOXL3, GLIPR1, SVEP1, CPT1A, EMC1,
APOBEC3F, SAMD9L, NAPG, SNX6, DTX3L, C1S, TRIM69, PDE12, SEPTIN6, NRCAM, KRT18, SKIL, IFI27, RAC2, TMEM59L, CARD11, PARP10, LAMC2, PLS1, SERPINE1, SHFL, CCDC68, FMNL3, MICB, RSAD2,
CSRNP1, UFM1, NEDD9, IKBIP, KIF26B, DTD2, DPP9, ECHDC2, PPHLN1, RECK, STOML1, MYB, P4HA1, SLC25A20, PEX3, RBMS3, LYPD1, UBXN2B, LNPEP, MYO1E, TSPAN14, GK5, BLZF1, CECR2, DEMA1,
NT5DC1, DMD, CCN2, COL4A6, PNPT1, BLTP3A, ATP8B3, ZNF302, PSPH, MOGAT2, DESI2, NANOS1, PALLD, OAS2, BNC1, LAMA2, NAAA, ADAR, RPS10-NUDT3, EPS8L2, PCLO, SLC38A10, SLC7A2, IRF7, TLR3,
BTN3A2, HAS3, KRT8, UBLCP1, SNX7, ITFG1, RPN1, CLN5, CDC42EP2, PRXL2C, SNAP23, XAF1, PVR, PDLIM5, HPS5, STC2, STXBP2, ZBTB16, HLA-B, RORA, MAPK8IP2, YRDC, EMB, ADCY7, ADGRE5,
PSAT1, HELZ2, EME2, TUFT1, GPAT2, FRRS1, EXOC6B, ZNF57, RRP15, SCO2, MYH4, SLC22A31, GRIK5, FBXO32, GBP1, GRIA3, RTCA, CDH10, FOXS1, CLMN, ADAMTSL3, FASTKD2, DDX18, CADM3, C1QTNF1,
B3GNT5, MAK16, VEZT, L1CAM, CCDC85A, DDX60, FRS2, RSPRY1, CCL5, ANKRD44, USP14, TRAM1, TOB1, USP18, LIN28A, CDK14, CIMAP1B, FOS, IGFBP3, ZNF268, COL3A1, ACTA2, KCTD1, ZG16B, PLEC,
TMCO4, DPYSL3, GPX7, CCDC152, HSP90B1, IKZF2, SH3RF2, HIF3A, SPDL1, THBS1, BST2, ANXA10, AP1S3, MEGF6, PLPP4, CHCT1, HAPLN1, PCDH9, SULT1B1, SERAC1, SLC39A9, FSTL3, COL8A1, COL8A2, NCSTN,
NEBL, FBXL13, MATN2, ATP13A3, FOXL2, ATL3, XXYLT1, ZNF154, AP5B1, CYP26B1, SRPX2, ZNF426, TMEM106A, CRLF1, NLRP2B, TYW3, AK1, UBA7, IFITM2, IFIT2, MDM2, MOCOS, SLC38A3, ANK3, VIPR1,
TIPE3, MFSD6, NOTCH2NLB, SLC7A5, TMPRSS4, SLC2A1, BZW1, CCIN, PTGS2, PADI1, SLC30A1, PRRG1, SACK1H, P4HA3, CRIM1, MYADM, CBFB, ATP1A4, OTULINL, PIGG, SIM2, ARPC4-TTLL3, RFLNA, SCART1, UCK2,
CMPK2, ICAM1, PER2, OXCT1, C2CD2L, CLSTN1, ANPEP, WDR20, EPGN, ARHGEF5, SERPINF1, NFIB, ANTXR1, DOK7, GGT5, GATA6, TRAPPC10, OASL, ADAM12, TMEM156, AKR1C1, LIPH, NUDCD1, TRIM61, CELSR1,
PTPRU, C19orf33, SULT1A1, ADAM9, DRP2, MAOA, CYBRD1, OTOGL, HLA-F, SCN3A, ARHGAP9, PON2, UBQLNL, NEK7, KRT17, IKBKE, DHRS9, NSUN6, TMEM45A, NCEH1, AZIN2, RMDN3, RASGEF1A, ACSL1, COPS2,
ENO3, KCNT2, SEL1L3, MAPRE2, PLPP5, IL6, CARMIL1, SULF1, PML, PLXND1, NOL6, SMAD7, CTSZ, LRRC15, PARP12, ST20-MTHFS, ZFPM2, YME1L1, NPTX2, MARCHF1, CXCL1, CACNG6, GPR158, CYRIB, CHSY1,
NIPAL1, SLC22A15, ALDH1A2, DNTTIP2, FGF13, RBMS1, SCG2, ARHGAP29, MORF4L2, GLRX, SPATS2, PLEKHB2, WDR41, CLIC3, RARA, CD24, GLP2R, TSKU, ZNRF2, NRBP2, PTGIS, SLTM, LOC102724428, LPIN3, ATP2A3,
NUDT16, KCTD16, AGPS, CALCOCO2, COL4A4, LMO3, CXXC1, ALCAM, SNX24, RIMS1, PLA2G4A, SOX17, PTER, ATP6V1A, MFAP3L, EVI5, LENG8, LMCD1, SALL3, ADGRL4, IRS2, TRIM6-TRIM34, DUSP12, MXD1, TEX2,
LGALS3BP, PSTPIP2, CYRIA, LETM1, GSTT2B, DEPDC7, PCYOX1L, PDLIM3, PRMT3, GAREM2, ELOA, MCUB, NFE2L2, ARHGAP10, DGKI, ABI3BP, SHOX2, PSMB8, SH3BGRL, NOLC1, BTN3A3, PCDHB11, LMAN2L, ALDH3A2, RPSA2,
RWDD2A, ST6GAL2, TBX18, COLGALT1, SLFN12, FYB1, FERRY3, AP1G2, EIF2AK2, POLR3G, FUT8, TLR4, MYO19, PTGS1, C1orf198, ZHX2, ARMC8, NFYB, ITSN1, SPART, OGFRL1, GPRC5A, RAB11FIP1, SRGN, CEP126,
RHPN2, KRABD1, PDHX, MYH8, ZNFX1, VMP1, CCSAP, CDK17, SETD3, ZBTB18, KCTD18, IARS2, TCF7L2, EXT2, GFM2, PMEPA1, FKBP5, TENM2, TOM1L1, PGM3, FABP2, CAP1, SELENOT, ZNF429, DDAH1,
NT5C1B-RDH14, ITGAV, DDX60L, NUP37, AGFG1, KRT81, DRC9, C3orf38, POFUT2, PLXNA1, RUSC2, SP140L, IFI30, EBF3, TMTC2, MYO18B, PDE10A, GDF6, HCAR2, SULT1E1, CYP2S1, PLEKHA7, IFITM3, PLEKHG6, SPOCK1,
HAND2, ART4, YWHAZ, FAM3C, ZXDB, SUSD1, SLC16A6, LDHA, DEGS1, ERCC6, PDGFRA, DLG1, DHX58, TMEM167A, TM2D2, TAPBP, CMTR1, P4HA2, GALNT10, SEMA4F, CTPS1, GADD45A, TPK1, MFSD8, PLEK2,
SLC35G2, CEP44, MCC, RPS6KA2, CRACR2A, ERO1A, SLC11A2, PTGR2, ARAP2, LGALS9, RRAS2, GCH1, KCND3, PAPSS2, CSMD2, PLXDC2, CFAP263, DSC3, ANKRD42, HEPH, SLC39A14, MEST, GSTM1, MPPE1, VSIR,
LGMN, APBB2, SCARB2, TDRD7, ABHD14B, UNC5C, VAPA, COL4A2, TMEM178A, CPPED1, ADAMTS15, PWWP3B, P2RX1, PRUNE2, ADAMTS1, PIGK, EGR1, OAS3, MGAM, EEF1AKMT4, ETS2, THNSL2, SDSL, MPZL1, JADE2,
EIF2A, MELTF, RNASEH2B, IRAK3, ERLEC1, ACTN4, ASPN, IFI44L, SLIT3, CDH2, NIPAL2, FAM120C, C3, ATAD1, MN1, HSPB8, ZDHHC5, FAH, OSTM1, CXADR, TTC38, LIMA1, SEC22B, KCNK6, AGRN,
SEMA3D, TRIM21, KBTBD8, SEMA4B, DNER, SOWAHC, OXTR, SLC3A2, STOM, NOMO2, CBX6, LAP3, RARB, ENOX1, MMP19, DIO2, NLGN4X, UGCG, ITGB2, CMBL, MMP2, HOXD3, F3, PBX3, TTYH2,
DEFB131A, CYP4V2, MSRB3, PGRMC2, SH2D4A, PAPPA, KCNG2, ABCE1, IRF9, TM6SF1, UNC93B1, LRP12, DKK1, SLC1A3, ERAP2, NMI, SLC16A9, SCGB1D1, EFEMP1, CLDN1, SPARC, RHOBTB3, ITGB6, YIPF5, CDH23,
COX15, C5orf46, SLC38A1, MITF, COPG2, GPR87, FBXL18, CCL26, PSMD1, RND3, ANGPTL4, NSG1, PRAG1, FURIN, SYNPO2, FAM111A, NKX3-1, HHAT, GLIPR2, ABCB6, RNF150, MAN2B2, PCK2, STK38L, PPM1K,
CCND3, TGFBR2, TIAM1, CDH6, NPRL2, SACK1D, UNC5B, COL4A1, CCDC47, PHF11, PRKCD, SAR1A, GRHL3, MOGAT1, USB1, PLSCR4, ERBB2, CLDN14, WDR1, ARHGEF35, ERBB4, EHHADH, GATA3, DPH6, ETF1,
TMEM59, ODAPH, NKIRAS1, PLK2, SEC23B, STXBP6, PYROXD1, SGCE, SWAP70, PI4K2A, NFIX, UPK2, SPRY1, DNAJC25, CXCL6, RAB22A, RAD52, FLVCR2, NRXN3, TTC7A, CREG1, TK2, STK36, KIF21A, CCDC196,
MCL1, SLC44A1, B2M, SLC16A1, ZNF200, KLHL26, IGFBP7, MESD, MTHFD2, DOK4, EDA2R, IMPA1, DIS3L, SGPP1, ARHGEF3, MOGS, SLC39A11, PIP4K2C, PLPBP, ZNF215, PLEKHA2, RTL10, PTK2B, LRP5, SPINT2,
FOXA1, STX11, EZR, POGLUT1, B4GALNT1, YES1, NKD1, SEPTIN7, HIC1, PTTG1IP, GFI1, GOLM1, ITPRIP, ERI1, APOL1, GPHN, MOV10, TRIM26, CMPK1, ADORA2B, ZNF839, MLLT11, GCNT1, APOL2, MARCHF4,
CFB, TBC1D3E, DNAJC12, ANXA7, NYNRIN, SHTN1, STK24, PCDHA4, IFI6, TTC19, TNFSF4, TSPAN8, CRYZ, TRIM62, MYRF, KLF5, OSGIN2, ITGA4, B3GALT2, MEF2A, NEMP2, ZNF266, TMEM50A, FPR3, MYO16,
AGL, RNASEL, KIF20B, GALNT14, ELL2, WT1, PLSCR1, PTEN, CDH8, PLS3, SFXN2, JKAMP, TFPI2, BHLHE40, SLC22A23, TRIM5, PXYLP1, STK39, BAMBI, SLC71A2, SREBF1, ZNF121, UNC13B, PLEKHG3, ATP13A2,
EXTL1, ZFP36L1, SERPINE2, CEP170B, CAPZA1, TMEM171, ARSK, ANKRD1, KBTBD11, CD274, PRKCG, ISG15, SSR1, TOR1AIP2, KDM4C, HOXD8, DLX1, PTPN1, MLKL, SLC39A6, NPIPB5, IFI16, TMEM164, TRAM2, KEL,
LARGE1, LAMP3, VSIG10L, USP17L2, ZC3H12A, MTMR11, BASP1, PPP1R13L, POSTN, STX12, ADCY8, TPM1, SEC11C, PRNP, SCN2A, LACTB, TMEM63A, DCLK1, ZC3H8, KSR1, REXO4, SLC22A3, RSPH3, HERC6, FZD5,
AOPEP, RGS2, IL1A, ABHD15, CSF3, SLIT2, GUCY1A2, ADARB1, TGFBI, PDGFC, HTN3, EIF5A2, MAN2A1, SRP54, ARID3A, NIPA1, PRSS23, DNAH8, RGS4, NFIA, SLC8A2, HEG1, PLAT, CENPN, HHIP,
SPECC1, NCAM2, EPHB6, ZNF319, GOLGA8B, MX2, GRIN2D, GADD45B, IFI44, NCOR2, DCN, PARP14, PACS1, NHSL1, ARHGDIB, OR2W3, PGM2, TNFAIP6, CPNE8, MICAL2, DPP4, CPA4, PTX3, MYD88, SIRPA,
WHAMM, VANGL2, RNLS, MARCHF10, SEC24C, ZNF79, SAMHD1, CCDC80, CCNA1, LIAS, LOX, SSR3, GALNT9, PDPN, SP100, JAK3, PDCD1, ABTB2, DNAJB4, NPTN, SGK1, TMEM165, ADAM19, ZNF274, PNMA2,
KCTD11, MOK, CHMP5, PER1, RPL9, ITGA11, NQO2, ARHGEF26, P2RX5, ZBTB47, ARHGEF7, ERGIC2, TRIM14, TNS1, SLC31A1, NUCB2, TXNIP, DMBT1, ACTR3, NAALADL2, CD164, PFKP, SNAI1, STAT2, DNASE2,
CPEB3, DPEP2, PNPO, ALDH1A3, SLC19A2, SGPP2, SEC61A1, EXOC7, CSF1, PRR5L, PMP22, ITGB8, LFNG, MAP2K1, FERMT2, PLXNB2, BARX2, B4GALT1, PRG2, RNF207, CKAP4, FASN, SIRAL2, GGACT, GAREM1,
CITED4, MGARP, EFNA5, CSGALNACT2, FBLN5, LACTB2, PICALM, GSAP, TRPV6, LANCL2, C22orf42, TMED4, TSPAN13, ERLIN1, ZNF641, PRR15, AK4, PSD4, HLA-C, GCLM, IFIT3, COBLL1, ULBP2, NFE2L3, NKAIN2,
DHDDS, FZD8, C5orf15, ENOSF1, SCRN3, ARHGAP23, MFAP5, RBCK1, CD58, BTN3A1, RAB3IP, FIBIN, C1R, IPPK, DSE, LACC1, SACK1G, ADAM10, KCTD14, FAM234B, SAMD9, TMT1A, DAAM1, FAM177A1, RABGGTB,
MTMR6, MFSD1, ANXA8L1, ACER3, NEGR1, CCNYL1, TMEM87B, TFAP2A, LGR4, ZNF75A, DDIT4, KLHL4, PTGDS, NF2, ANGPT1, TAX1BP1, TPBG, OAS1, GULP1, GTPBP4, PLPP6, ISOC1
